Organism: Homo sapiens
Source: Harmonizome dataset LINCS L1000 CMAP Signatures of Differentially Expressed Genes for Small Molecules
Set type: small molecule perturbation
Association: gene-small molecule associations by differential expression of gene following small molecule perturbation
Measurement: gene expression by L1000 assay

Increased expression (67):
- NOSIP (nitric oxide synthase interacting protein)
- ITM2A (integral membrane protein 2A)
- DUSP6 (dual specificity phosphatase 6)
- NT5E (5'-nucleotidase ecto)
- AAMDC (adipogenesis associated Mth938 domain containing)
- HIBCH (3-hydroxyisobutyryl-CoA hydrolase)
- CALM1 (calmodulin 1)
- SLC39A6 (solute carrier family 39 member 6)
- IGL (immunoglobulin lambda locus)
- HSDL2 (hydroxysteroid dehydrogenase like 2)
- TUBA4A (tubulin alpha 4a)
- SSR3 (signal sequence receptor subunit 3)
- CORO1A (coronin 1A)
- LGALS1 (galectin 1)
- STXBP1 (syntaxin binding protein 1)
- BBX (BBX high mobility group box domain containing)
- CYBB (cytochrome b-245 beta chain)
- SNN (stannin)
- HMG20B (high mobility group 20B)
- SOBP (sine oculis binding protein homolog)
- HLA-DQA1 (major histocompatibility complex, class II, DQ alpha 1)
- PLAU (plasminogen activator, urokinase)
- CXCL10 (C-X-C motif chemokine ligand 10)
- TUBA1A (tubulin alpha 1a)
- CLDN10 (claudin 10)
- MTSS1 (MTSS I-BAR domain containing 1)
- HNRNPH1 (heterogeneous nuclear ribonucleoprotein H1)
- TACSTD2 (tumor associated calcium signal transducer 2)
- TUFT1 (tuftelin 1)
- CXCL13 (C-X-C motif chemokine ligand 13)
- DAB2 (DAB adaptor protein 2)
- BLNK (B cell linker)
- ACOT7 (acyl-CoA thioesterase 7)
- APOD (apolipoprotein D)
- CYFIP2 (cytoplasmic FMR1 interacting protein 2)
- PLA2G15 (phospholipase A2 group XV)
- BBOX1 (gamma-butyrobetaine hydroxylase 1)
- PRKCD (protein kinase C delta)
- OGA (O-GlcNAcase)
- CDKN1C (cyclin dependent kinase inhibitor 1C)
- SCPEP1 (serine carboxypeptidase 1)
- TPD52 (tumor protein D52)
- FUCA1 (alpha-L-fucosidase 1)
- EIF5A (eukaryotic translation initiation factor 5A)
- ICAM1 (intercellular adhesion molecule 1)
- ZBTB18 (zinc finger and BTB domain containing 18)
- GLRX (glutaredoxin)
- RGS10 (regulator of G protein signaling 10)
- CHST15 (carbohydrate sulfotransferase 15)
- CPD (carboxypeptidase D)
- H1-2 (H1.2 linker histone, cluster member)
- SERPINB9 (serpin family B member 9)
- MYCN (MYCN proto-oncogene, bHLH transcription factor)
- CCND3 (cyclin D3)
- GNAI2 (G protein subunit alpha i2)
- LTF (lactotransferrin)
- LDHB (lactate dehydrogenase B)
- EDNRA (endothelin receptor type A)
- 1060P11.3
- UCP2 (uncoupling protein 2)
- FOXO4 (forkhead box O4)
- BIK (BCL2 interacting killer)
- CHI3L1 (chitinase 3 like 1)
- IFI6 (interferon alpha inducible protein 6)
- ABHD3 (abhydrolase domain containing 3, phospholipase)
- PDE6D (phosphodiesterase 6D)
- MT1X (metallothionein 1X)

Decreased expression (42):
XIST, APP, HMGB2, DMAC2L, ID1, SNRPE, PLK1, UBE2E3, PRR7, MSLN, ENPP2, ADORA2B, CCDC86, LAPTM4B, LAD1, AKR1C1, PGC, ANXA1, PHLDA1, EREG, APOA2, S100A10, PON2, AKR1B10, TF,
SPP1, DKK1, FOSL1, MARCKS, ATF5, RCN1, AKR1C2, TLCD3A, CST3, RBM3, GPX2, KEAP1, AUTS2, RAD23B, SERPINA1, MECOM, SPINK1

Set: BRD-K11663430_-666_HEPG2_6.0_h_10.0_um
